CPC006 SW620 6H-cyclosporine-10.0
Homo sapiens, Enrichr library LINCS L1000 Chem Pert

Set type: genes differentially expressed after treatment with a drug or compound
Resource: https://clue.io/

Up-regulated or higher (38):
- ASRGL1 (asparaginase and isoaspartyl peptidase 1)
- ANXA2P1 (annexin A2 pseudogene 1)
- ZNF84 (zinc finger protein 84)
- ZNF839 (zinc finger protein 839)
- PGAM1 (phosphoglycerate mutase 1)
- TAF1D (TATA-box binding protein associated factor, RNA polymerase I subunit D)
- ZNF83 (zinc finger protein 83)
- ENTREP3 (endosomal transmembrane epsin interactor 3)
- BAX (BCL2 associated X, apoptosis regulator)
- GRIK1 (glutamate ionotropic receptor kainate type subunit 1)
- DSG2 (desmoglein 2)
- ANK2 (ankyrin 2)
- APEH (acylaminoacyl-peptide hydrolase)
- ZP2 (zona pellucida glycoprotein 2)
- DYNC2LI1 (dynein cytoplasmic 2 light intermediate chain 1)
- SASH3 (SAM and SH3 domain containing 3)
- HUNK (hormonally up-regulated Neu-associated kinase)
- COL4A3 (collagen type IV alpha 3 chain)
- ZNF821 (zinc finger protein 821)
- PRKCI (protein kinase C iota)
- CCL25 (C-C motif chemokine ligand 25)
- ABR (ABR activator of RhoGEF and GTPase)
- ZNRF4 (zinc and ring finger 4)
- CDH3 (cadherin 3)
- POLR1HASP (POLR1H antisense, pseudogene)
- BTF3P11 (basic transcription factor 3 pseudogene 11)
- STX1A (syntaxin 1A)
- AP2S1 (adaptor related protein complex 2 subunit sigma 1)
- PATJ (PATJ crumbs cell polarity complex component)
- ZRSR2 (zinc finger CCCH-type, RNA binding motif and serine/arginine rich 2)
- ANXA2P2 (annexin A2 pseudogene 2)
- ADH5 (alcohol dehydrogenase 5 (class III), chi polypeptide)
- PCDH7 (protocadherin 7)
- SLC27A3 (solute carrier family 27 member 3)
- DNAH9 (dynein axonemal heavy chain 9)
- KCNF1 (potassium voltage-gated channel modifier subfamily F member 1)
- H2BC8 (H2B clustered histone 8)
- COCH (cochlin)

Down-regulated or lower (9):
BEND5, CACNB2, CDH6, DAXX, DYNLL1, EGFR, FTSJ1, IFT122, NALF2
